CPC012 HCC515 6H-d0196-10.0
Homo sapiens, Enrichr library LINCS L1000 Chem Pert

Set type: genes differentially expressed after treatment with a drug or compound
Resource: https://clue.io/

Up-regulated or higher (100):
ABCC6, ADM, AGAP2, AGL, AK2, ANKRD12, APBB2, ARFRP1, ARG2, ARID1A, ARMC9, ARSD, ASIC2, ATP2B2, ATP2C2, ATP5F1D, BAHCC1, BANF1, BBX, BMP8B, BNC2, BPESC1, BRCA1, BSPRY, C11orf71,
CALCRL, CASP10, CD81, CEP290, CEP85, CGREF1, CLN3, CLN5, CNNM3, COPS7B, COPZ1, CSGALNACT2, CSNK1A1, DDX27, DDX60, DIMT1, DRD1, DUSP7, EDA2R, EP300, EPHA3, FBLN1, FMO2, FOXG1, FPGS,
FSTL3, GBE1, GNA15, GOLPH3, HNF4A, IKBKE, IL1R2, ITCH, LMF2, NPEPL1, NQO2, NRSN2, NRTN, NVL, OPLAH, PGM1, PKLR, PLSCR2, PLXDC1, PLXNA1, PODNL1, PPP1R14B, PRDM2, PTMA, PTPRF,
RAB11FIP2, REEP4, RETREG2, RGS5, RHOV, RIMS2, RNASEH2A, RPA1, RPL18, RREB1, RRN3, SIKE1, SLC22A1, SLC29A1, SLC30A10, SLC38A6, SLC38A7, SLC3A2, SNTB2, SPINK2, SPN, SRPK3, SSTR3, TAF7L, TIMM9

Down-regulated or lower (41):
- AAGAB (alpha and gamma adaptin binding protein)
- ABCA6 (ATP binding cassette subfamily A member 6)
- ACSL5 (acyl-CoA synthetase long chain family member 5)
- APOA1 (apolipoprotein A1)
- APOE (apolipoprotein E)
- ARMH3 (armadillo like helical domain containing 3)
- ATF4 (activating transcription factor 4)
- ATXN10 (ataxin 10)
- B4GALT3 (beta-1,4-galactosyltransferase 3)
- B9D2 (B9 domain containing 2)
- BLM (BLM RecQ like helicase)
- CAPN9 (calpain 9)
- CBFA2T2 (CBFA2/RUNX1 partner transcriptional co-repressor 2)
- CDK10 (cyclin dependent kinase 10)
- CHM (CHM Rab escort protein)
- DSG2 (desmoglein 2)
- ECEL1 (endothelin converting enzyme like 1)
- FAM120A (family with sequence similarity 120 member A)
- FAM131B (family with sequence similarity 131 member B)
- GNL3L (G protein nucleolar 3 like)
- HHLA1 (HHLA1 neighbor of OC90)
- HNRNPA3 (heterogeneous nuclear ribonucleoprotein A3)
- ICAM2 (intercellular adhesion molecule 2)
- IL13RA1 (interleukin 13 receptor subunit alpha 1)
- INTS9 (integrator complex subunit 9)
- JMJD7 (jumonji domain containing 7)
- KIAA0509
- KLHL35 (kelch like family member 35)
- KRT14 (keratin 14)
- LCK (LCK proto-oncogene, Src family tyrosine kinase)
- MFNG (MFNG O-fucosylpeptide 3-beta-N-acetylglucosaminyltransferase)
- OAT (ornithine aminotransferase)
- PPP2R5D (protein phosphatase 2 regulatory subunit B'delta)
- PRPF18 (pre-mRNA processing factor 18)
- SULT1E1 (sulfotransferase family 1E member 1)
- TAFAZZIN (tafazzin, phospholipid-lysophospholipid transacylase)
- TBP (TATA-box binding protein)
- TM4SF1 (transmembrane 4 L six family member 1)
- TM9SF1 (transmembrane 9 superfamily member 1)
- TMT1A (thiol methyltransferase 1A)
- ZKSCAN5 (zinc finger with KRAB and SCAN domains 5)
